# CPC006 A673 6H-niguldipine hydrochloride-10.0

Organism: Homo sapiens
Source: Enrichr library LINCS L1000 Chem Pert
Set type: genes differentially expressed after treatment with a drug or compound
Resource: https://clue.io/

Up-regulated or higher (91):
- BATF (basic leucine zipper ATF-like transcription factor)
- REEP4 (receptor accessory protein 4)
- CBFA2T2 (CBFA2/RUNX1 partner transcriptional co-repressor 2)
- FASN (fatty acid synthase)
- HIGD2A (HIG1 hypoxia inducible domain family member 2A)
- TGFB2 (transforming growth factor beta 2)
- ERVMER34-1 (endogenous retrovirus group MER34 member 1, envelope)
- NAXD (NAD(P)HX dehydratase)
- CYP1A2 (cytochrome P450 family 1 subfamily A member 2)
- CLDN7 (claudin 7)
- CYP51A1 (cytochrome P450 family 51 subfamily A member 1)
- NOVA2 (NOVA alternative splicing regulator 2)
- TNFRSF25 (TNF receptor superfamily member 25)
- CREBBP (CREB binding lysine acetyltransferase)
- PPP2R5D (protein phosphatase 2 regulatory subunit B'delta)
- HLF (HLF transcription factor, PAR bZIP family member)
- ISG20 (interferon stimulated exonuclease gene 20)
- CACYBP (calcyclin binding protein)
- DIMT1 (DIM1 rRNA methyltransferase and ribosome maturation factor)
- MNAT1 (MNAT1 component of CDK activating kinase)
- ERG (ETS transcription factor ERG)
- IL21R (interleukin 21 receptor)
- PKLR (pyruvate kinase L/R)
- CREB3L1 (cAMP responsive element binding protein 3 like 1)
- ADH5 (alcohol dehydrogenase 5 (class III), chi polypeptide)
- CCL18 (C-C motif chemokine ligand 18)
- BMP7 (bone morphogenetic protein 7)
- CEP164 (centrosomal protein 164)
- HTR2C (5-hydroxytryptamine receptor 2C)
- ADCK2 (aarF domain containing kinase 2)
- HIGD1B (HIG1 hypoxia inducible domain family member 1B)
- ZNF586 (zinc finger protein 586)
- DLX5 (distal-less homeobox 5)
- EDN1 (endothelin 1)
- MMP1 (matrix metallopeptidase 1)
- DOCK9 (dedicator of cytokinesis 9)
- DUSP5 (dual specificity phosphatase 5)
- PPP1R17 (protein phosphatase 1 regulatory subunit 17)
- ATP2B2 (ATPase plasma membrane Ca2+ transporting 2)
- GABBR2 (gamma-aminobutyric acid type B receptor subunit 2)
- RAB11B (RAB11B, member RAS oncogene family)
- CASP6 (caspase 6)
- ASPN (asporin)
- MELK (maternal embryonic leucine zipper kinase)
- CDK2 (cyclin dependent kinase 2)
- CCL8 (C-C motif chemokine ligand 8)
- NCKAP1 (NCK associated protein 1)
- HSPH1 (heat shock protein family H (Hsp110) member 1)
- DDX28 (DEAD-box helicase 28)
- SOX11 (SRY-box transcription factor 11)
- ZNF512B (zinc finger protein 512B)
- CIAPIN1 (cytokine induced apoptosis inhibitor 1)
- ECEL1 (endothelin converting enzyme like 1)
- CA12 (carbonic anhydrase 12)
- DLGAP4 (DLG associated protein 4)
- IGFBP2 (insulin like growth factor binding protein 2)
- PPP1R14B (protein phosphatase 1 regulatory inhibitor subunit 14B)
- LSM5 (LSM5 homolog, U6 small nuclear RNA and mRNA degradation associated)
- ARHGAP28 (Rho GTPase activating protein 28)
- CCHCR1 (coiled-coil alpha-helical rod protein 1)
- ATG9A (autophagy related 9A)
- ARID4B (AT-rich interaction domain 4B)
- IL6ST (interleukin 6 cytokine family signal transducer)
- PPIC (peptidylprolyl isomerase C)
- ACSBG1 (acyl-CoA synthetase bubblegum family member 1)
- CDH6 (cadherin 6)
- CALY (calcyon neuron specific vesicular protein)
- CNTN2 (contactin 2)
- IL27RA (interleukin 27 receptor subunit alpha)
- OGFOD1 (2-oxoglutarate and iron dependent oxygenase domain containing 1)
- AK2 (adenylate kinase 2)
- CUL5 (cullin 5)
- LOC220594
- NOLC1 (nucleolar and coiled-body phosphoprotein 1)
- ANGPT2 (angiopoietin 2)
- CKLF (chemokine like factor)
- TLK1 (tousled like kinase 1)
- EP400 (E1A binding protein p400)
- C5 (complement C5)
- CDK10 (cyclin dependent kinase 10)
- POU3F1 (POU class 3 homeobox 1)
- NOTCH1 (notch receptor 1)
- DSG2 (desmoglein 2)
- IGHM (immunoglobulin heavy constant mu)
- AKAP13 (A-kinase anchoring protein 13)
- CLPX (caseinolytic mitochondrial matrix peptidase chaperone subunit X)
- DRAP1 (DR1 associated protein 1)
- CSNK1A1 (casein kinase 1 alpha 1)
- BTN2A1 (butyrophilin subfamily 2 member A1)
- IGFBP1 (insulin like growth factor binding protein 1)
- PDIA6 (protein disulfide isomerase family A member 6)

Down-regulated or lower (66):
AAK1 ADK AGL ANKRA2 ANXA11 APMAP ARFGEF1 ATP6V0A2 BCL10 BCLAF1 BMAL1 C6orf62 CARTPT CCKAR CD3E CDC14B CPNE6 CRBN CTNNAL1 CTTN CUL9 CYP2E1 DCAF6 DCAF7 DKK3
DNTTIP2 DUSP7 EBLN2 EIF2S1 EIF4B ENPP1 EPHA3 FAM234B FBRS FBXO11 GRIN1 HBS1L HEMK1 HLA-DRA HNRNPL HOXD11 IFNA2 ITGBL1 ITM2B KAT7 KCND3 KERA KHDRBS3 KRT84 LEPR
LHX2 MDN1 MRPL24 NPAS1 NPBWR2 PGGT1B PLK1 RAB11FIP2 SEC63 SIGLEC8 SLC27A3 SPICE1 STX1A TANK TGFBR2 TMEM230
